# CPC003 HA1E 24H-BRD-K93754473 (tamoxifen citrate)-10.0

Organism: Homo sapiens
Source: Enrichr library LINCS L1000 Chem Pert
Set type: genes differentially expressed after treatment with a drug or compound
Resource: https://clue.io/

Up-regulated or higher (70):
ACTL7A ADRA1A AMZ2 ANKMY1 APOE ARHGAP26 ARHGAP28 ARHGEF10 BATF BAZ2A C2orf68 CA12 CBFA2T2 CCDC144A CCKBR CCL25 CD4 CDK2 CDK4 CFAP45 CHMP2B CHRDL1 CLASP2 CLCN7 CLPX
CRISP3 CRK CTSE DENR DLGAP1 DLGAP4 DNAJC9 DSG2 DTL EDA ELP4 EPS8 FAM120A FAM234B FERMT2 FRS2 FSHR GAL GAS2 GMNN GNA14 GNB5 GPR12 IL16 LOX
MSH6 MTMR2 NAXD NOTCH1 PLEKHH3 PTK2B RABEPK RPL39L SMC1A STK10 TALDO1 TANC2 TANK TAPBPL TCTA TDRD3 VIPAS39 ZNF787 ZNHIT3 ZWILCH

Down-regulated or lower (37):
ABLIM1 ADSS2 ANGPT2 AP3D1 ARID5B ASAP3 ATF4 ATF7IP ATP2B2 BIRC3 BRD3OS CARMIL1 CDC14B CDK17 CDKN2D CETN2 COPZ2 DEPDC5 DRD3 EIF3M EVA1B GP2 KCTD5 LAMC3 MAP2K3
NPAS2 PTPRJ RGS2 RNPS1 STAMBP STIMATE TSKU URI1 VCAN XBP1 ZNF10 ZNF443
